polycystic ovary syndrome DOID-11612 human GSE48301 sample 806
Homo sapiens, Enrichr library Disease Perturbations from GEO

Study: GSE48301
Set type: genes differentially expressed in disease samples or models against controls
Resource: http://www.ncbi.nlm.nih.gov/geo/

Up-regulated or higher (241):
APOD NT5E HSPA1L BAK1 USP27X XAF1 ZNF350 GLI3 ELOVL7 RNF152 NR1D2 PDK4 S100A7 UBD ERO1B ANKRD20A2P SERPINB8 NR1D1 LPAR1 ETV5 SNORD14C TMPRSS11B FAM171B ZNF57 DDX20
LRFN5 SNORA20 POLR1HASP ATP1B2 CHORDC1 GABRB2 HPGD LOC100131826 SNORD22 SNORD116-4 OR1F2P SCGB2A1 MIR19B1 SNORD116-9 GPM6B SNORD42B USP32P1 CCL2 LAMA2 GPR84 SNORA4 SLC10A1 STARD5 LGR5 RGS16
SNORD14E PLAGL2 HIVEP2 COLCA1 SUZ12P1 SNORA19 KMT2A ELMOD1 SNORD4B SCGB1D2 HK2 OLFM4 IL36R USP38 NFKB1 DENND2C SNORD50A HEXIM1 GFPT2 SEMA3A PYGO1 SAMD12 JUN TCF20 ORM2
ZNF136 S100A8 TNFSF10 OCLM SLPI HIVEP1 KLF10 BHLHE41 SRSF12 SNORD116-8 RASEF ORM1 SEMA3E MFHAS1 ANKRD20A3P MAL2 TCF7L2 CXCL17 CLDN1 SNORD27 LRP2 NMUR2 SIRAL2 ZBTB20 DEFB109B
TTC21A PER2 TMPRSS11D SNORA38B ERRFI1 SNORA30 THAP1 ADPRM JMY ETS1 PPP1R9A HES1 SPRY4 RAB30 HSPA6 CD68 SPATA31G1 SNORD29 MAL SPRR3 SNORD28 GADD45B SLC19A2 EYA1 EGR1
TIMP3 GABRP RGS2 NPY6RP GFRA2 ZNF267 ZNF597 RPL21P44 LCN2 PGM5P2 CXCL8 SNORD20 ANKRD20A4P KIF21A GDF9 MOP-1 MYC GAL TMEM132C RGS7BP GJB7 NFKBIZ KIT DNAJB4 GCNT4
HSPB8 MIR30A OR7E5P ANKRD20A1 NFATC2 ATF3 ST8SIA6 H2BC12 NOTCH2NLA PER3 GSTM5 SPRED2 TLE4 RGS4 CAMK2N1 PRECSIT MUC21 LOC399491 S100P EGR3 TSPAN8 ZNF737 CD83 HLF CRYBA1
KRT13 VTRNA1-3 H1-6 ARHGAP12 PTGR1 LOC100129884 EGR2 NPIPB3 LOC100506990 RNU2-1 CYLD SNAI1 SNORD57 SNORA5A WDR44 MDGA2 SGIP1 PTN SETD9 MIR147B C1orf21 SMAD3 NR4A3 SPRR2A CCDC141
SNORD82 THBS1 ZIM2 RND3 CCDC144CP TNFRSF9 ICAM1 PCP4 CTH FSIP2 S100A9 SEMA5A DNAJB1 HYCC2 ETV1 TIFA ABCA1 LRRN1 REL THRB NAIP MSL2 LOC613037 DDX43 SNORD46
CA2 AXIN2 SNORD30 HOMER1 ANKRD20A12P PAG1 FAM106C VLDLR-AS1 TTN GRIA4 CEACAM7 LINC00328 USPL1 BTG2 CFAP91 BIRC3

Down-regulated or lower (359):
ERAP2, SNRPF, ATP5F1E, FAM227A, SNORD13, MRS2, POSTN, ZNF266, ACYP1, SPTSSA, DSCC1, TGFBI, PRL, HAUS1, ATP5F1A, LSM6, COX5B, NUP37, GPSM2, DMBT1, VPS25, NLGN1, TRAPPC4, GHITM, PTRHD1,
PMPCB, CENPW, HMCN1, SNORD116-21, BUB1B, MEF2C, NFIB, MPPE1, FLT1, PCLAF, TEK, TIMMDC1, CHEK1, ATOX1, KNL1, AKR1A1, SNORD116-2, KIF15, ANOS1, NIPSNAP3A, TUBB, CROT, RNU1-28P, RSPH1, MOSPD2,
PSMB3, REN, PCDHB3, SNORD1C, COQ5, CDC6, SUGT1P3, LDB2, TSPAN15, DIO2, RUVBL1, PBK, ITGA6, RBM45, DEPDC1B, MCM4, CD9, NME7, CD109, LTBP1, GGH, RNU1-3, COPG1, ANLN, ORMDL2,
LOC1720, HPF1, NCAPH, CLSPN, SLC35A5, EPB41L3, GIMAP4, RTCB, UBE2T, CCNA2, EFCAB11, TMEM14C, RBX1, AVEN, NR5A2, BRIP1, TMTC1, GAFA3, H19, CRYZ, ECI2, PLK1, TRAPPC1, IFT25, SFRP4,
IFI27, MYCT1, MIF, TMPO, LYVE1, SNX14, CDKN3, SQLE, NDUFB5, COL14A1, AHSA2P, CDH11, KNSTRN, MCM3, INS-IGF2, TSTD1, OGN, MCM6, EDNRB, MKI67, EXO1, CIT, TMEM14A, ADAMTS9, EFEMP1,
EBPL, COL21A1, CENPI, NDC80, FANCD2, NNT, EDNRA, TMT1A, TSPAN18, HELLS, TES, DEPDC1, CEP55, ADAMTS6, TOP2A, DIAPH3, CMPK1, TUBGCP5, SAMM50, SNORD116-6, ACTA2, TCEAL8, SCARNA17, ADAMTS5, SELENOW,
KIF11, LGALS1, SMIM14, TMEM26, MMP7, MTHFD1, RPL26L1, NDUFA9, NEIL3, CEP19, ACOT9, PRR11, MCTS1, OAZ1, TRPC6, MCFD2, TMEFF1, SNORD49B, PTTG1, SNX7, FOXM1, FN1, LINC01560, RUMY4, RNASE1,
SYTL2, DPYSL2, LOC388022, ANXA2P1, CCDC167, NUP93, LOX, AP2M1, CFAP126, IFT46, COG4, KIF14, SIAE, HERC2P9, NUP43, APOBEC3B, CDC45, SKA3, HAPLN1, NSF, MMRN1, MEST, SNORD64, GPX8, PAICS,
PPT1, CDH2, PDLIM5, NUF2, AURKA, HMMR, SPC25, ZDHHC13, ARHGAP11A, RRM2, ICAM2, PARPBP, DIPK1A, NUSAP1, TATDN1, GSTP1, LSM7, GEMIN6, MTCH2, KIF23, MND1, MALL, RAP1GDS1, APOLD1, LOC285847,
DCTN2, ARPC3, PPIC, ASPM, SLC8A1, MAOB, DOCK11, DCN, RRM1, CENPF, GINS1, HSDL2, MELK, ALDH1L2, TRMT112, SNORD45A, PRPS1, BIRC5, CDC7, ENO1, UQCC2, ATL3, ST8SIA4, KIF18A, MIPEP,
GNB4, ECT2, ENTPD5, TMEM45A, LRRC28, HAS2, SLCO2A1, DYNLT1, DLGAP5, TRIP13, RANBP1, SNORD114-2, CENPE, PRDX3, TPX2, PLEKHG1, SERPINA5, ILF2, AP2S1, TMSB15A, CPE, POLE2, TTK, INO80C, RUMY1,
SFRP1, ADH5, SNORD41, DHFR, BLM, LOC100130876, ALDH1A1, MANSC1, SNRNP40, PLAAT3, ORMDL1, COPS6, ASH2L, SRPX, PECAM1, POGLUT2, LRRC17, NUDT21, SHCBP1, CKAP2L, ANK2, WDR76, CDK1, COL5A2, NCAPD2,
RAD51AP1, SLC39A11, RPSAP15, CES1, RGS10, RYR2, CFAP263, H2AC8, EDIL3, GAS2L3, ARHGDIB, CISD2, DHPS, EBF1, SPTSSB, LAMA4, UQCR11, MAD2L1, FBN1, ESCO2, ARL5A, MRPL50, TPD52L1, PRC1, RACGAP1,
PUS7L, LYN, VWF, BUB1, CD93, FANCI, LMNB1, EEF1AKMT1, SKAP2, PRKDC, NANS, ARL2, SAE1, CCNB1, HERC2P3, NDUFS1, CKAP5, NME1-NME2, HJURP, HACD4, TMEM17, HMGN3, H3C11, MGP, VRK1,
PSMB6, MRAP2, PSMB5, PRDX5, CDC23, KIF4A, RCBTB1, ANXA2P2, MMP1
